Organism: Homo sapiens
Source: Harmonizome dataset NIBR DRUG-seq U2OS MoA Box Gene Expression Profiles
Set type: drug perturbation
Association: gene-drug perturbation associations by differential expression of gene following drug perturbation
Measurement: gene expression by RNA-seq

Increased expression (196):
EIF4EBP1, UPP1, DDIT4, TRIB3, UBC, PYCR1, LARP6, RPS18, RPL19, SLC1A5, SLC3A2, RPL28, FTL, FTH1, BLVRB, MT2A, FAU, RPL15, ATF4, NUPR1, CEBPB, RPL37, RPLP1, HMGA1, CHAC1,
PHGDH, RPS19, RPLP2, RPL8, RPL38, RPS5, GDF15, SHMT2, MTHFD2, HAX1, PHB2, RPL23, TIMP1, ARF1, GSTP1, BEST1, ECI1, RPL37A, SERPINH1, MFSD2B, SERF2, RPL13A, PHC2, PFDN2, EEF1D,
MT1E, RPL18A, RPS8, RPSA, VGF, RPS24, OCIAD2, PCK2, SSR4, SERPINE1, EIF1, RPL26, RPS2, CD63, POLR2I, OLAH, RPL31, NDUFB9, NME1, RPL4, MFGE8, GPX4, TSTD1, INSC, NOP16,
MZT2B, BLOC1S1, RPL41, OSCAR, ANKRD11, RPS10, DNPH1, NOP53, SUN3, RPS27, PCBD1, RPL7A, PRDX5, STC2, KISS1, UBA52, NHP2, MMP3, SNRPD2, MYEOV, GPX1, LRRC75A, TXNRD1, RPL35A, SDC4,
G0S2, ASS1, KRT34, XBP1, EEF1B2, COMT, RPL3, RPS12, ITM2C, FKBP9, SH2D5, PXMP2, TRIM16, NENF, ATP5MC2, PFN1, RPLP0, PPP1R14B, C11orf68, SPNS3, S100A6, TMEM205, COX4I1, SQSTM1, FOXD1,
SYTL1, RPL12, CCND2, RPL29, SNU13, CASP4, GPT2, ARC, KLHDC7B, GRINA, SPRR2D, MDFI, PSPH, UROD, FAAP20, EEF1A1, LY6E, MZT2A, RPL22, SESN2, RPS3A, NQO1, RPS15, RPS6, DDIT3,
PIGT, RPL10A, RPS21, BAX, SLC7A11, RPL36, JOSD1, TIMM13, GOLT1A, RPL35, DHRS3, VEGFA, MTLN, JTB, DRAP1, NDUFB8, INHBE, SLC7A5, TMEM147, CDC42EP1, SMAGP, ITGA3, CSTA, AMIGO2, HGS,
KIFC3, GADD45GIP1, PLK3, ATP5MG, SRMS, C12orf57, CTPS1, TGM2, FGF21, RPS9, FXYD5, NPM3, RPL30, TXN2, COX6A1, HINT1, YBX3, SELENOW, AUP1, ITGB5, RPS11

Decreased expression (81):
- TUBB4B (tubulin beta 4B class IVb)
- CALR (calreticulin)
- JPT1 (Jupiter microtubule associated homolog 1)
- MAGED1 (MAGE family member D1)
- DHRS2 (dehydrogenase/reductase 2)
- SCD (stearoyl-CoA desaturase)
- SAFB (scaffold attachment factor B)
- KRT75 (keratin 75)
- BIRC5 (baculoviral IAP repeat containing 5)
- TUBB (tubulin beta class I)
- RRM2 (ribonucleotide reductase regulatory subunit M2)
- MYL6 (myosin light chain 6)
- REXO2 (RNA exonuclease 2)
- VCP (valosin containing protein)
- ERG28 (ergosterol biosynthesis 28 homolog)
- CPA4 (carboxypeptidase A4)
- MAB21L4 (mab-21 like 4)
- EDN2 (endothelin 2)
- S100A2 (S100 calcium binding protein A2)
- TRAPPC1 (trafficking protein particle complex subunit 1)
- CKB (creatine kinase B)
- UBE2C (ubiquitin conjugating enzyme E2 C)
- AP1M2 (adaptor related protein complex 1 subunit mu 2)
- GLS2 (glutaminase 2)
- FASN (fatty acid synthase)
- SMIM29 (small integral membrane protein 29)
- CAVIN1 (caveolae associated protein 1)
- MMP24 (matrix metallopeptidase 24)
- LOC112694756 (uncharaterized LOC112694756)
- PKM (pyruvate kinase M1/2)
- DHCR7 (7-dehydrocholesterol reductase)
- YWHAQ (tyrosine 3-monooxygenase/tryptophan 5-monooxygenase activation protein theta)
- CDC20 (cell division cycle 20)
- PDZD2 (PDZ domain containing 2)
- CENPM (centromere protein M)
- FADS2 (fatty acid desaturase 2)
- TMEM109 (transmembrane protein 109)
- DNAJC8 (DnaJ heat shock protein family (Hsp40) member C8)
- RAD9A (RAD9 checkpoint clamp component A)
- ALPP (alkaline phosphatase, placental)
- ANLN (anillin, actin binding protein)
- CCNB1 (cyclin B1)
- ANXA2 (annexin A2)
- HNRNPD (heterogeneous nuclear ribonucleoprotein D)
- ANXA6 (annexin A6)
- LDHA (lactate dehydrogenase A)
- TPI1 (triosephosphate isomerase 1)
- CSE1L (chromosome segregation 1 like)
- PDLIM1 (PDZ and LIM domain 1)
- XRCC6 (X-ray repair cross complementing 6)
- NDUFB10 (NADH:ubiquinone oxidoreductase subunit B10)
- PLIN3 (perilipin 3)
- CDCA3 (cell division cycle associated 3)
- MLF2 (myeloid leukemia factor 2)
- KRT14 (keratin 14)
- TMSB15B (thymosin beta 15B)
- HDGFL2 (HDGF like 2)
- CCT7 (chaperonin containing TCP1 subunit 7)
- SH3D19 (SH3 domain containing 19)
- SPTAN1 (spectrin alpha, non-erythrocytic 1)
- ARL4C (ARF like GTPase 4C)
- PDXK (pyridoxal kinase)
- WNT11 (Wnt family member 11)
- ZNF467 (zinc finger protein 467)
- FEN1 (flap structure-specific endonuclease 1)
- CCND3 (cyclin D3)
- POTEF (POTE ankyrin domain family member F)
- HAPLN3 (hyaluronan and proteoglycan link protein 3)
- PCBP1 (poly(rC) binding protein 1)
- MAPK1IP1L (mitogen-activated protein kinase 1 interacting protein 1 like)
- CD70 (CD70 molecule)
- SDF2L1 (stromal cell derived factor 2 like 1)
- PGK1 (phosphoglycerate kinase 1)
- DAG1 (dystroglycan 1)
- SPTB (spectrin beta, erythrocytic)
- MKI67 (marker of proliferation Ki-67)
- RNF138 (ring finger protein 138)
- TMSB4X (thymosin beta 4 X-linked)
- ATP5F1A (ATP synthase F1 subunit alpha)
- CRYAB (crystallin alpha B)
- BIK (BCL2 interacting killer)

Gene list: BA-50-HH67_10uM
Dose=10uM, Tomatidine (Novartis, 65576)
Link: https://pubchem.ncbi.nlm.nih.gov/compound/65576
